Methylprednisolone succinate_HepG2/C3A
Homo sapiens, Harmonizome dataset Tahoe Therapeutics Tahoe 100M Perturbation Atlas

Methylprednisolone succinate perturbation in HepG2/C3A cell line (Tahoe Therapeutics)

Set type: drug perturbation
Association: gene-drug perturbation associations by differential expression of gene following drug perturbation
Measurement: gene expression by RNA-seq

Increased expression (100):
FN1, C3, APOB, SERPINA3, SERPINE1, DSPP, PLCB1, TF, SERPINA1, SAMD4A, MAP4K4, FAT1, FBF1, FNDC3B, LRMDA, ITGA2, EHBP1, NKD1, SPTBN1, PEG3, ITPR2, MAML2, DST, CFB, AFDN,
HSP90AB1, ITGB1, RERE, LMCD1, RPS12, CPE, ATXN1, A2M, SEPTIN9, TNS1, MAGI2, TNS3, ACTR3, SFTPA2, SLC38A2, VMP1, MDM2, ARHGAP9, VEGFA, EEF1A1, ITIH2, PTPRM, DOCK4, NPAS2, VCL,
SMAD3, GPC6, PEG10, APLP2, DSCAM, EEF2, PCBP2, MBNL2, MYH9, ABTB3, SESTD1, CPEB4, FARP1, RALGAPA2, TUFT1, CCNY, TNFAIP3, CTNNA1, EIF3A, EML4, BIRC6, TRIO, UBASH3B, FLNB, PTCHD4,
PAWR, DOCK5, DNAH17, HLF, ZNF644, IGF1R, ATP1A4, PDLIM5, GPC3, PTPN12, PARD3, RBM39, WNK1, RUNX1, FAM135A, GPAM, UBR4, ZEB1, TMEM181, CRIM1, ATP1B1, MACF1, FILIP1L, LCOR, MATN3

Decreased expression (100):
- IGF2 (insulin like growth factor 2)
- AKAP12 (A-kinase anchoring protein 12)
- TPT1 (tumor protein, translationally-controlled 1)
- IGFBP1 (insulin like growth factor binding protein 1)
- GAPDH (glyceraldehyde-3-phosphate dehydrogenase)
- TMSB10 (thymosin beta 10)
- MT2A (metallothionein 2A)
- TIMP1 (TIMP metallopeptidase inhibitor 1)
- FTL (ferritin light chain)
- APOA2 (apolipoprotein A2)
- HSPA5 (heat shock protein family A (Hsp70) member 5)
- RPL35A (ribosomal protein L35a)
- RPL34 (ribosomal protein L34)
- RPS6 (ribosomal protein S6)
- HMGA1 (high mobility group AT-hook 1)
- RPS19 (ribosomal protein S19)
- RPS24 (ribosomal protein S24)
- DTNA (dystrobrevin alpha)
- RPL23 (ribosomal protein L23)
- RPLP1 (ribosomal protein lateral stalk subunit P1)
- CCL20 (C-C motif chemokine ligand 20)
- RPLP2 (ribosomal protein lateral stalk subunit P2)
- RPL5 (ribosomal protein L5)
- RPS23 (ribosomal protein S23)
- RPS27A (ribosomal protein S27a)
- RPS21 (ribosomal protein S21)
- RPL12 (ribosomal protein L12)
- MARCKS (myristoylated alanine rich protein kinase C substrate)
- NDRG1 (N-myc downstream regulated 1)
- EIF1 (eukaryotic translation initiation factor 1)
- ACSL4 (acyl-CoA synthetase long chain family member 4)
- H1-0 (H1.0 linker histone)
- RPL31 (ribosomal protein L31)
- RPS14 (ribosomal protein S14)
- PNRC1 (proline rich nuclear receptor coactivator 1)
- KMT2E (lysine methyltransferase 2E (inactive))
- IER3 (immediate early response 3)
- PLIN2 (perilipin 2)
- GNAS (GNAS complex locus)
- BHLHE40 (basic helix-loop-helix family member e40)
- RPL32 (ribosomal protein L32)
- HSP90B1 (heat shock protein 90 beta family member 1)
- RPS15 (ribosomal protein S15)
- KIF21A (kinesin family member 21A)
- RPS29 (ribosomal protein S29)
- RPL19 (ribosomal protein L19)
- RAB7A (RAB7A, member RAS oncogene family)
- SBF2 (SET binding factor 2)
- NAP1L1 (nucleosome assembly protein 1 like 1)
- RPS4X (ribosomal protein S4 X-linked)
- S100A10 (S100 calcium binding protein A10)
- KDM3A (lysine demethylase 3A)
- PFN1 (profilin 1)
- GARS1 (glycyl-tRNA synthetase 1)
- GDF15 (growth differentiation factor 15)
- STAU1 (staufen double-stranded RNA binding protein 1)
- RPLP0 (ribosomal protein lateral stalk subunit P0)
- SLC38A1 (solute carrier family 38 member 1)
- S100A9 (S100 calcium binding protein A9)
- RPL37 (ribosomal protein L37)
- ARF1 (ARF GTPase 1)
- RPS5 (ribosomal protein S5)
- TFPI (tissue factor pathway inhibitor)
- RPL28 (ribosomal protein L28)
- WDR45B (WD repeat domain 45B)
- IRF2BP2 (interferon regulatory factor 2 binding protein 2)
- RPS10 (ribosomal protein S10)
- ZNF292 (zinc finger protein 292)
- VIM (vimentin)
- SLC25A36 (solute carrier family 25 member 36)
- RPL17-C18orf32 (RPL17-C18orf32 readthrough)
- CAMK2D (calcium/calmodulin dependent protein kinase II delta)
- FBXO42 (F-box protein 42)
- RPL37A (ribosomal protein L37a)
- APOE (apolipoprotein E)
- RPL26 (ribosomal protein L26)
- RPL7A (ribosomal protein L7a)
- MYL12B (myosin light chain 12B)
- TM4SF1 (transmembrane 4 L six family member 1)
- RPL8 (ribosomal protein L8)
- HSP90AA1 (heat shock protein 90 alpha family class A member 1)
- RPS11 (ribosomal protein S11)
- S100A6 (S100 calcium binding protein A6)
- ARID4B (AT-rich interaction domain 4B)
- PDIA3 (protein disulfide isomerase family A member 3)
- TAX1BP1 (Tax1 binding protein 1)
- FBXO11 (F-box protein 11)
- RPL23A (ribosomal protein L23a)
- UBB (ubiquitin B)
- NFE2L2 (NFE2 like bZIP transcription factor 2)
- UGCG (UDP-glucose ceramide glucosyltransferase)
- SERF2 (small EDRK-rich factor 2)
- SLC7A2 (solute carrier family 7 member 2)
- DNAJC3 (DnaJ heat shock protein family (Hsp40) member C3)
- RPL27 (ribosomal protein L27)
- SETD5 (SET domain containing 5)
- UBA52 (ubiquitin A-52 residue ribosomal protein fusion product 1)
- APOC1 (apolipoprotein C1)
- CD55 (CD55 molecule (Cromer blood group))
- TOP1 (DNA topoisomerase I)
